Lumateperone (tosylate)_NCI-H1573
Homo sapiens, Harmonizome dataset Tahoe Therapeutics Tahoe 100M Perturbation Atlas

Lumateperone (tosylate) perturbation in NCI-H1573 cell line (Tahoe Therapeutics)

Set type: drug perturbation
Association: gene-drug perturbation associations by differential expression of gene following drug perturbation
Measurement: gene expression by RNA-seq

Increased expression (100):
- GRAMD1B (GRAM domain containing 1B)
- PDE4D (phosphodiesterase 4D)
- SLTM (SAFB like transcription modulator)
- SEMA3C (semaphorin 3C)
- ELL2 (elongation factor for RNA polymerase II 2)
- THSD4 (thrombospondin type 1 domain containing 4)
- CYP24A1 (cytochrome P450 family 24 subfamily A member 1)
- PM20D1 (peptidase M20 domain containing 1)
- CEMIP (cell migration inducing hyaluronidase 1)
- ERRFI1 (ERBB receptor feedback inhibitor 1)
- NAMPT (nicotinamide phosphoribosyltransferase)
- SMAD3 (SMAD family member 3)
- BCAR3 (BCAR3 adaptor protein, NSP family member)
- NR3C1 (nuclear receptor subfamily 3 group C member 1)
- SPAG9 (sperm associated antigen 9)
- HSP90AA1 (heat shock protein 90 alpha family class A member 1)
- TOP1 (DNA topoisomerase I)
- MYOF (myoferlin)
- CXCL8 (C-X-C motif chemokine ligand 8)
- IMMP2L (inner mitochondrial membrane peptidase subunit 2)
- FTH1 (ferritin heavy chain 1)
- HIVEP2 (HIVEP zinc finger 2)
- PITPNC1 (phosphatidylinositol transfer protein cytoplasmic 1)
- NFKB1 (nuclear factor kappa B subunit 1)
- ATP2B1 (ATPase plasma membrane Ca2+ transporting 1)
- MYH9 (myosin heavy chain 9)
- TNFAIP8 (TNF alpha induced protein 8)
- HSPA8 (heat shock protein family A (Hsp70) member 8)
- RUNX1 (RUNX family transcription factor 1)
- FNDC3B (fibronectin type III domain containing 3B)
- GSK3B (glycogen synthase kinase 3 beta)
- FAM13A (family with sequence similarity 13 member A)
- ITGB1 (integrin subunit beta 1)
- DSCAM (DS cell adhesion molecule)
- ENO1 (enolase 1)
- TBC1D22A (TBC1 domain family member 22A)
- BMP6 (bone morphogenetic protein 6)
- HSP90AB1 (heat shock protein 90 alpha family class B member 1)
- ABL2 (ABL proto-oncogene 2, non-receptor tyrosine kinase)
- MCL1 (MCL1 apoptosis regulator, BCL2 family member)
- CSNK1A1 (casein kinase 1 alpha 1)
- LANCL2 (LanC like glutathione S-transferase 2)
- VMP1 (vacuole membrane protein 1)
- JMJD1C (jumonji domain containing 1C)
- ITGA2 (integrin subunit alpha 2)
- CPE (carboxypeptidase E)
- TES (testin LIM domain protein)
- HNRNPA2B1 (heterogeneous nuclear ribonucleoprotein A2/B1)
- VEGFC (vascular endothelial growth factor C)
- USP9X (ubiquitin specific peptidase 9 X-linked)
- EPAS1 (endothelial PAS domain protein 1)
- VCL (vinculin)
- ATP13A3 (ATPase 13A3)
- KCNMA1 (potassium calcium-activated channel subfamily M alpha 1)
- MAP7 (microtubule associated protein 7)
- SIK3 (SIK family kinase 3)
- MACF1 (microtubule actin crosslinking factor 1)
- NPAS2 (neuronal PAS domain protein 2)
- LOC112694756 (uncharaterized LOC112694756)
- MAP4K4 (mitogen-activated protein kinase kinase kinase kinase 4)
- KYNU (kynureninase)
- SMYD3 (SET and MYND domain containing 3)
- ANKRD11 (ankyrin repeat domain 11)
- MSN (moesin)
- CES1 (carboxylesterase 1)
- DOCK5 (dedicator of cytokinesis 5)
- STC1 (stanniocalcin 1)
- TSC22D2 (TSC22 domain family member 2)
- AGO2 (argonaute RISC catalytic component 2)
- STAT1 (signal transducer and activator of transcription 1)
- ABTB2 (ankyrin repeat and BTB domain containing 2)
- EZR (ezrin)
- NEDD4L (NEDD4 like E3 ubiquitin protein ligase)
- HOMER1 (homer scaffold protein 1)
- DYNC1H1 (dynein cytoplasmic 1 heavy chain 1)
- MT2A (metallothionein 2A)
- ADAM9 (ADAM metallopeptidase domain 9)
- HELZ (helicase with zinc finger)
- ARIH1 (ariadne RBR E3 ubiquitin protein ligase 1)
- GPAT3 (glycerol-3-phosphate acyltransferase 3)
- RTN4 (reticulon 4)
- UBE2D3 (ubiquitin conjugating enzyme E2 D3)
- AKAP12 (A-kinase anchoring protein 12)
- SMOC1 (SPARC related modular calcium binding 1)
- MCTP1 (multiple C2 and transmembrane domain containing 1)
- NAP1L1 (nucleosome assembly protein 1 like 1)
- NR4A3 (nuclear receptor subfamily 4 group A member 3)
- GPHN (gephyrin)
- PPP6R3 (protein phosphatase 6 regulatory subunit 3)
- ETS1 (ETS proto-oncogene 1, transcription factor)
- CUL3 (cullin 3)
- DHX15 (DEAH-box helicase 15)
- WWOX (WW domain containing oxidoreductase)
- GLS2 (glutaminase 2)
- DST (dystonin)
- HBP1 (HMG-box transcription factor 1)
- HNRNPA3 (heterogeneous nuclear ribonucleoprotein A3)
- RNF145 (ring finger protein 145)
- POTEF (POTE ankyrin domain family member F)
- PDLIM5 (PDZ and LIM domain 5)

Decreased expression (100):
- EGFR (epidermal growth factor receptor)
- GAPDH (glyceraldehyde-3-phosphate dehydrogenase)
- TMSB10 (thymosin beta 10)
- NDRG1 (N-myc downstream regulated 1)
- ACTG1 (actin gamma 1)
- PATJ (PATJ crumbs cell polarity complex component)
- AKR1C1 (aldo-keto reductase family 1 member C1)
- PTMA (prothymosin alpha)
- TPT1 (tumor protein, translationally-controlled 1)
- CD55 (CD55 molecule (Cromer blood group))
- EGR1 (early growth response 1)
- TMTC2 (transmembrane O-mannosyltransferase targeting cadherins 2)
- CST3 (cystatin C)
- S100A10 (S100 calcium binding protein A10)
- AHNAK (AHNAK nucleoprotein)
- HDLBP (high density lipoprotein binding protein)
- MYL12A (myosin light chain 12A)
- ATP1B1 (ATPase Na+/K+ transporting subunit beta 1)
- CEACAM5 (CEA cell adhesion molecule 5)
- ANKHD1 (ankyrin repeat and KH domain containing 1)
- HLA-B (major histocompatibility complex, class I, B)
- CAV1 (caveolin 1)
- SEC31A (SEC31 homolog A, COPII component)
- AGR2 (anterior gradient 2, protein disulphide isomerase family member)
- ZMYND8 (zinc finger MYND-type containing 8)
- WASF2 (WASP family member 2)
- GNPDA1 (glucosamine-6-phosphate deaminase 1)
- CEACAM6 (CEA cell adhesion molecule 6)
- SCD (stearoyl-CoA desaturase)
- LMO7 (LIM domain 7)
- P4HB (prolyl 4-hydroxylase subunit beta)
- ERO1A (endoplasmic reticulum oxidoreductase 1 alpha)
- CCND1 (cyclin D1)
- RPL35A (ribosomal protein L35a)
- EIF1 (eukaryotic translation initiation factor 1)
- PTGS2 (prostaglandin-endoperoxide synthase 2)
- LRRFIP1 (LRR binding FLII interacting protein 1)
- ASH1L (ASH1 like histone lysine methyltransferase)
- S100A6 (S100 calcium binding protein A6)
- RIN2 (Ras and Rab interactor 2)
- TNS3 (tensin 3)
- GOLGB1 (golgin B1)
- HM13 (histocompatibility minor 13)
- TXNRD1 (thioredoxin reductase 1)
- ZBTB20 (zinc finger and BTB domain containing 20)
- CALM1 (calmodulin 1)
- RPL34 (ribosomal protein L34)
- RAB1A (RAB1A, member RAS oncogene family)
- S100A11 (S100 calcium binding protein A11)
- KRT7 (keratin 7)
- PKM (pyruvate kinase M1/2)
- PERP (p53 apoptosis effector related to PMP22)
- TRIM56 (tripartite motif containing 56)
- MYO1D (myosin ID)
- CUX1 (cut like homeobox 1)
- FTL (ferritin light chain)
- HMGA1 (high mobility group AT-hook 1)
- RPS25 (ribosomal protein S25)
- SPIRE1 (spire type actin nucleation factor 1)
- GFPT1 (glutamine--fructose-6-phosphate transaminase 1)
- SMIM14 (small integral membrane protein 14)
- RPL31 (ribosomal protein L31)
- SLC38A1 (solute carrier family 38 member 1)
- MON2 (MON2 regulator of endosome-to-Golgi trafficking)
- TMEM165 (transmembrane protein 165)
- PPIB (peptidylprolyl isomerase B)
- ZKSCAN1 (zinc finger with KRAB and SCAN domains 1)
- MGAT4C (MGAT4 family member C)
- CAMTA1 (calmodulin binding transcription activator 1)
- CANX (calnexin)
- P4HA1 (prolyl 4-hydroxylase subunit alpha 1)
- SCEL (sciellin)
- CBL (Cbl proto-oncogene)
- B2M (beta-2-microglobulin)
- RPS24 (ribosomal protein S24)
- GCC2 (GRIP and coiled-coil domain containing 2)
- KRT8 (keratin 8)
- LAMB3 (laminin subunit beta 3)
- KRT18 (keratin 18)
- IFI6 (interferon alpha inducible protein 6)
- KRT19 (keratin 19)
- DSG2 (desmoglein 2)
- RIOK3 (RIO kinase 3)
- ARPC2 (actin related protein 2/3 complex subunit 2)
- S100A9 (S100 calcium binding protein A9)
- BIRC6 (baculoviral IAP repeat containing 6)
- RAB27B (RAB27B, member RAS oncogene family)
- RPS29 (ribosomal protein S29)
- RPL37A (ribosomal protein L37a)
- RPL11 (ribosomal protein L11)
- BRWD1 (bromodomain and WD repeat domain containing 1)
- CP (ceruloplasmin)
- SH3D19 (SH3 domain containing 19)
- GOLGA3 (golgin A3)
- IGFBP3 (insulin like growth factor binding protein 3)
- CD99 (CD99 molecule (Xg blood group))
- ATG7 (autophagy related 7)
- HSPA5 (heat shock protein family A (Hsp70) member 5)
- MAP1LC3B (microtubule associated protein 1 light chain 3 beta)
- GM2A (ganglioside GM2 activator)
